Gene set: RHOU
Species: Homo sapiens
Database: Harmonizome dataset CM4AI KOLF21J CRISPRi Gene Perturbation Atlas
Description: ras homolog family member U. This gene encodes a member of the Rho family of GTPases. This protein can activate PAK1 and JNK1, and can induce filopodium formation and stress fiber dissolution. It may also mediate the effects of WNT1 signaling in the regulation of cell morphology, cytoskeletal organization, and cell proliferation. A non-coding transcript variant of this gene results from naturally occurring read-through transcription between this locus and the neighboring DUSP5P (dual specificity phosphatase 5 pseudogene) locus.[provided by RefSeq, Mar 2011] (NCBI Entrez Gene Database, 58480)
Set type: gene perturbation
Association: gene-gene perturbation associations by differential expression of gene A following perturbation of gene B
Measurement: gene expression by RNA-seq

Increased expression (250):
HDC, TEX13B, BTLA, TMEM151A, CNTNAP4, RUNDC3A, NOD2, AIFM3, KCNJ9, CSMD3, CEP295NL, GPR26, FBXL8, ZNF491, TBX20, RAET1E, SLC22A10, COL19A1, TIPARP, FOLR1, ABCC2, STKLD1, ZACN, SLC5A9, CHRNG,
SLC23A3, SLC9C2, LRRIQ4, LRRC63, TREML1, B3GNT6, TRPC5OS, MYO1G, TPPP, ZNF266, STEAP4, ALDH8A1, FAM81B, CCDC38, C8orf74, RFPL2, ANKRD12, TRPV5, GUCY2F, PTGER1, PTGER4, C1orf146, HCST, RSPH4A, RGPD3,
RLN1, FXYD2, LOC124900192, OR6N1, OPRM1, CAPN9, DUSP8, SPRR2F, TAF9B, CCNL1, KLB, IQCF3, ADRB1, MIOX, SQOR, CCDC9B, CATSPERQ, CIMAP2, ZNF606-AS1, IRF2-DT, LOC124902436, H4C14, SHISAL2A, ELOA2, SPATA46,
RTL5, MYORG, OR52E4, PCP4L1, C1QTNF2, GLP2R, ESR1, SLAMF1, NHLRC1, IL5, CALCA, PEX12, DAO, TEX101, TFPI, KCNT1, CCDC121, SPATA22, ARL14EPL, POU2F3, LTB, GDF6, SHC4, STARD6, SAMD15,
IL1R2, ATP2B3, OVOL1, ACTL8, OR6B3, TOPAZ1, SI, CPO, HTR2A, HGFAC, VHLL, SIGLEC15, SMIM17, NACA2, DLX3, DAPL1, IBSP, PRSS55, ORM2, ZMYND12, HIGD2B, CIDEA, NOBOX, CYBB, PLEKHS1,
CCL27, TPPP3, FAM163A, F2RL2, SST, TMED6, CD248, CHI3L1, CBX8, ALOXE3, BTNL2, GSTT2B, EFCAB9, KRTAP5-11, RSAD2, CCDC27, MR1, AICDA, KLK7, DNAH12, RAD51AP2, C2CD4D, TRIM29, GBX2, PIK3C2G,
FUT6, CHAD, CHAT, SLC8A3, AZU1, FRMPD1, CASS4, CLEC18B, GJC2, ANGPTL6, CCDC78, TEX29, MMP12, NKPD1, TMEM79, DDX4, MAEL, BTG2, OR13G1, GHRH, GOLGA8H, ACSM5, PARP15, NTSR1, IGIP,
TMIGD3, SIPA1L1, ACKR3, KCNK16, MC5R, OXER1, GGN, KCNA5, IQUB, SECISBP2, HIBADH, PCDHB15, RHBDL1, CELA2B, PNPLA7, EPAS1, TCF19, SART1, SLC9C1, AMIGO2, CD109, CDNF, CD200R1, SIPA1L3, HERC6,
UTP11, ZNF175, ADAM22, H3C4, NIPAL3, TMEM213, LOC124902694, ENSA, NIT1, PDE4B, CNNM1, TARS2, SLC29A2, AGAP5, NRG3, BCAT1, PTPRG, TP53I3, SPOCK1, GPLD1, SLC24A5, SLC67A1, LMBRD1, TIMM21, SLC5A2,
UAP1L1, HNRNPA1L2, TAF4, DLGAP1, ZFP69, PAPLN, UQCRC2, ZNF707, RASAL2, GPR176, PEX6, COQ8A, GAK, RNF212, ZDHHC1, CYREN, ATM, XRCC4, CILP2, PRORP, NETO1, LRRC7, NFKBIL1, RALGPS1, CASP8AP2

Decreased expression (117):
CFAP90, ASB14, TSC22D1, SNPH, CACNB3, ZWILCH, MMP28, ATP1A4, TNFSF4, TSHR, FGF16, MT1H, CARNS1, LPAR5, PRSS51, FAM3A, OSBPL7, PSMC2, MATCAP2, SLC1A2, VASN, ASB1, GJD2, PRRT1, TAF6L,
AKR1D1, C1orf87, H2BC8, TMEM229A, ELF4, RPL22L1, ADGRE5, BOLL, TEX12, CTCFL, ANKFN1, RGS11, PCDHA11, ZDHHC11B, GET4, SLC7A9, PCP4, ART3, TFAP2E, INSL6, GABRG3, PABPN1, INSC, ARID5A, PTGES,
CYP4X1, SERF2, SLC7A1, COL6A3, ZNF699, RELB, IKBKB, CCDC15, SLC25A20, KLRB1, ARPC1B, PRPF3, FOXP4, COX18, ZNF846, MANEA, MARCHF1, AMOTL2, PDCD2, NALCN, ZNF382, FOSL1, NEB, TTLL7, PABPC1,
ZNF488, TUG1, LMAN1, C9orf153, DMPK, PARN, TEAD1, CFAP68, GREB1L, BEX5, CALD1, PEBP1, SPG7, ANKS1B, PUM3, ORC1, BASP1, SEC11C, PDCD7, FBXW12, KDM7A, ZNF30, DECR2, KCTD12, MAZ,
SVEP1, CCL28, KCNK17, PLGRKT, PDCD10, SNRPC, SPDYE18, MED12, ZFTRAF1, ZNF770, PCYOX1, ZIK1, H3-3A, SLFN12, INSIG1, CDK4, CHCHD7
